Organism: Homo sapiens
Source: Harmonizome dataset LINCS L1000 CMAP CRISPR Knockout Consensus Signatures
Set type: gene perturbation
Association: gene-gene associations by differential expression of gene A following perturbation of gene B
Measurement: gene expression by L1000 assay

Increased expression (250):
CD44, TRAM1, S100A8, SELL, HACD3, NRN1, TGFBR2, DHRS9, SRSF1, CXCL5, CAPN1, CASP10, SNAP25, ADAM28, F2RL1, NPIPB3, TFDP1, NPM1, ME2, IDE, ATG5, ABCC5, PAK1, FBXO11, SIGIRR,
MYO1B, WFDC2, ENPP2, ZNF586, NCK1, FCGBP, GMDS, ELAVL1, KCTD12, RPL36, FYB1, TPM4, MDFIC, DAZAP2, ANXA10, PSAT1, PLA2G2A, CCNB1IP1, SEPTIN6, RASGRP1, GCNT3, HBB, HDGFL3, HSP90AA1, LDB2,
TMEM230, EIF5A, NFKB2, PLP1, RNASET2, CRIP1, STMN2, ADA, DUOX2, PIGP, CLEC2B, PMAIP1, PLSCR4, OXA1L, CASP1, GLUD2, CALD1, RAB4A, PSIP1, GYPC, SIDT1, CCR7, BCAT1, MGST3, DCLK1,
KLF6, SELENOT, ADPRM, ACAA1, PRNP, DNTT, SNX10, PON3, NMD3, LPAR6, BAG2, SMAD4, CYP1A1, HSPD1, ITGA6, RPS26, RARRES1, ACTG2, CAV1, GUSBP3, EMX2, ALDH3A1, SGPP1, PCSK1, MYLK,
CCNG1, ESD, RAC2, SCP2, CAPRIN1, ACTA2, RBBP4, GLUL, RIOX2, SPAG4, SLC25A38, ASS1, SLPI, RNF125, SUMO3, S100A9, TANK, FLI1, RNF130, CD164, SEPHS1, ACKR3, RHOH, CTNNA2, ECHDC1,
ALDOC, MS4A6A, B3GNT2, SPON1, AHCY, HEBP2, BAALC, EDN3, PLN, TAGLN2, SPARCL1, HNRNPF, EIF4G1, CD14, ATP5F1C, MGAT4A, CASP2, NNT, IFITM3, CRABP2, ABHD17B, LIAS, ANXA1, CAPG, EIF4B,
CCL14, EXOC5, CAMK2G, PRMT1, SLC15A2, MFAP5, GAP43, LGALS13, PLK2, ST3GAL6, MSX1, FLNA, VAMP5, GNAQ, MAP2K6, EIF5, CAPZB, MIS18A, CLDN10, ID1, CXADR, DAPK1, ASAP1, RGS20, MUC5AC,
GNA13, PDE4B, SCNN1A, AP1S2, PLK1, ELL2, B4GALT6, MLLT10, EML4, KPNA4, PDAP1, PGCKA1, RCN2, LYRM2, APEX1, UBE2E1, ALDH1A3, LRRN3, ANXA2, GPM6B, GALNT6, F13A1, MYCN, CARMIL1, SLC38A2,
PTBP3, RBMX, JAM2, EBLN2, STK10, SOX17, USP34, RSL24D1, MUC5B, PJA2, IL13RA2, MUC2, RGS10, NAP1L3, MRPS28, EZR, GNAS, CLCA4, EYA2, SSR3, MAB21L2, MOCS2, ADGRE1, CD99, MEOX2,
PLAU, ERC2, CRIP2, IFITM1, SCAMP1, CLN5, LSM3, SPR, COMMD10, CCT4, GPHN, PRPF4, TMEM50B, RPP14, TRMT2B, PRKCH, PMS2P3, ELAVL4, CSF1R, PTGER4, PI3, BMAL2, NCF2, MPDZ, TLR2

Decreased expression (248):
E2F2, DLK1, AZGP1, G0S2, MAGEA3, TOB1, ITGB1BP1, CLC, MAPK13, SCGB1D2, DSP, TNIP1, LCP1, CFB, SCGB2A2, TPSAB1, KRT23, HMGCS2, GPC3, TGFBI, CD9, SOX9, TOX3, PEG10, MAF,
SFN, JMJD6, SERPINE2, SPOCK1, ERBB3, GSTM3, ADCY9, KDM3A, CLGN, KRT18, KRT15, CKAP4, NDRG1, PAEP, TSPAN8, SLC2A1, AFP, CEACAM5, SEMA3C, COCH, ANPEP, KRT14, CD52, PDZK1, VEGFA,
APOB, SIK1, SPP1, LIMS1, LIF, CA12, IPO13, S100P, DNAJA3, TGFA, QPCT, PPP1R3C, ENAH, ZBTB16, NID1, KANK1, KRT16, NEFH, PLCB4, MN1, MAP7, DDAH1, MMP9, SLCO4C1, SPINK1,
EIF5B, PRG2, LRIG1, IL17RB, FGFR4, LTBP1, AGT, PCNA, ABCC4, CYFIP2, COL16A1, HSPA1A, ALB, SDC4, USP7, APOC1, TMEM45A, NOTCH2, SORBS2, TFF3, MICAL2, AHSG, SDC2, TNFAIP6, MB,
COBL, DEGS1, CEACAM6, HEPH, KLK2, CYCS, H1-0, KLK3, FABP1, PKP1, LIMCH1, MAST2, WFS1, APOD, FGG, PTN, CALML3, IL7R, LGALS3BP, TPPP3, AREG, TOB2, ADO, MRPS2, GTPBP1,
ALOX5, SLC24A3, ROBO1, P3H2, GPSM2, WNT5A, EIF1AY, ST14, FOXA1, TNS1, SKIC2, MYO6, MYB, SIDT2, IFRD1, RELB, TUFT1, COL2A1, CELP, REEP1, ALCAM, VIL1, GMPR, SERPINI1, SPON2,
ODC1, PLPP2, CST7, STAP2, HSPB8, GPX3, PLA2G4C, TRAPPC4, SYNM, TMEM158, SERPINA1, MCAM, FXYD3, CPM, CXCL13, SUCO, TUBA4A, GAL, AK1, ITGAV, CTSA, CD38, CRISP3, H2BC12, SLC26A3,
CHKB, PLSCR3, CDH17, KIAA0930, TRIO, TARP, C5, ELN, KRT17, BPI, MGAM, PMP22, S100A7, CCP110, ZBTB38, PENK, CES1, GBA1LP, CKM, DPEP1, STC2, CRLF1, CGA, CRISPLD2, WDR45,
DGKD, MED13, ELOVL5, NID2, SLC37A4, KCNK3, BICC1, MITF, APMAP, AGL, FZD10, GREM1, GAREM1, ACE2, PFKFB3, STAT1, TUBA1A, PDE10A, FSTL1, PKP4, PLAGL2, LGR5, SFTPA2, ITGAE, DAB2,
ATP6V0A1, GALC, SERPINB5, SEC24D, LDLRAD4, LY6G6D, CAMK1, MYBPC2, PBX3, BTG1, CPB1, CAMSAP2, APOH, FILIP1L, FKBP9, UGT2A3, DHCR24, NFATC4, SLC19A2, ATP1B3, CHAC1, FBXO7, SEC31A

Gene set: XBP1P1
X-box binding protein 1 pseudogene 1 (NCBI Entrez Gene Database, 7495)
Link: https://ncbi.nlm.nih.gov/gene/7495
